# STMN3

Organism: Homo sapiens
Source: Harmonizome dataset CM4AI KOLF21J CRISPRi Gene Perturbation Atlas
Set type: gene perturbation
Association: gene-gene perturbation associations by differential expression of gene A following perturbation of gene B
Measurement: gene expression by RNA-seq

stathmin-like 3. This gene encodes a protein which is a member of the stathmin protein family. Members of this protein family form a complex with tubulins at a ratio of 2 tubulins for each stathmin protein. Microtubules require the ordered assembly of alpha- and beta-tubulins, and formation of a complex with stathmin disrupts microtubule formation and function. A pseudogene of this gene is located on chromosome 22. Alternative splicing results in multiple transcript variants. [provided by RefSeq, Jan 2013] (NCBI Entrez Gene Database, 50861)

Increased expression (241):
IRF5, SLC6A1, ROBO4, OR52A5, RSPH6A, CX3CL1, MUC1, CD160, UPB1, OR10A4, APLN, PDE6C, CD96, ENPP6, IFIT2, PTPRH, GGT5, PCDHA7, ZNF99, ZNF98, GPR6, GPR75, TMPRSS11D, HRH4, CDKN2B,
AIFM3, TNS4, LCN10, RGPD3, SYCE3, TMEM121, SPINK14, GNRHR, HBD, TREML1, OXT, CACNG1, TRPV6, BIRC7, OR2J2, ARHGAP36, C6orf58, TUBB8, FAM86B2, MFAP4, GPR20, MYOM3, GIMAP4, GFI1, ACOT12,
TMEM276-ZFTRAF1, SPACDR, JAML, LOC112694756, H3-5, GBP4, RHCG, SRGN, BDKRB2, FOXC1, DOK2, MPIG6B, TEX46, TEX13C, COXFA4L3, SPMAP2L, CIMIP2B, LOC114841035, SPEGNB, IL6ST-DT, CTXND1, OR52P1, EZHIP, CFAP299, HNF1A,
LTB, TLR7, OVOL3, HAPLN2, CYP3A4, MSX1, C10orf67, CD79A, SCN10A, DAO, TEX101, AWAT2, MIP, KLRF1, IL16, PRG4, GDF6, TIMD4, ADPRH, UTS2, TMEM179, PRR4, INSRR, PRRT4, ZBTB16,
PRDM13, TCAP, DUSP26, DND1, INSM1, PLAC8, PCED1A, CCDC152, CCL27, TMEM132E, CD28, GBA3, PPY, ASAH2, VTCN1, LYPD5, ACKR3, ACKR1, TCF21, PLA2G4E, GDPD4, SLCO2B1, ANKRD55, P2RY13, MROH8,
CYP26B1, ITGB7, P2RX3, C8orf89, MAPK15, CFAP44, FIBIN, CPA2, OR56A4, LCT, ITGAX, S100A14, CXCR4, ZGLP1, GOLGA6B, PLET1, SVOP, DISP2, CLEC1A, GGN, ZNF396, GALNT9, SACK1A, ACRBP, ASCL2,
GLB1L, PSTPIP1, IL27, TM4SF19, LEP, SMPD1, APOA1, ACADL, C11orf42, OR4M2, DRC1, LOXHD1, MFNG, ST18, MAGEA12, SPACA3, C10orf90, CYP27B1, OR52N4, TPPP, MPP4, ADAP1, TWIST1, GBA1, HYKK,
CFAP100, ITGB1BP1, RGS8, MXRA7, NAA60, ZNF554, PPP4C, SLC24A2, KYAT1, YARS2, DYNC2H1, PCSK1, BMP2, OXTR, PANX2, KLHDC8A, FPR3, SPMIP2, TENT5C, C2CD2, PATL1, PTPN18, ZNF35, RNF130, EMC10,
FBXL2, RNF227, SMC1A, TAGLN2, PBK, SETD4, TMEM272, EBF3, CEBPA, SDHAF2, TEX261, FBXO9, C4orf46, ZNF691, NIPSNAP1, CHMP1A, SEMA4F, TRPT1, ZNF597, FPGT, ABHD14B, GMPPA, WSB1, ETFB, P3H4,
SEC23B, TMEM114, SNX15, ACBD7, PELI2, ABRAXAS1, BDH2, TARBP2, ICA1L, PNN, RAP1A, CECR2, TERF2, SACK1H, ZNF175, PSMB6

Decreased expression (137):
BRICD5, CD8B, TBX15, ACSM1, LBHD1, TMEM53, KLHL31, VDR, NR1I2, SIM2, MAP2K5-DT, MAPK8IP2, LRRC38, PTPN7, LCN15, FAM181B, TRPV2, PRSS22, RUMY1, IRX3, MYCT1, CPTP, GLRA1, SLCO1C1, RNF112,
TLR3, UBE2QL1, ARHGAP40, BHMT, TFF3, MINAR1, CNTD1, GLRA3, CRYZL2P-SEC16B, STYXL2, SMPD2, TMED6, TNN, PIWIL2, ADAM8, FAM163A, MAP3K19, ZPBP, LMNTD1, CBARP, RPLP2, CEP57, ZSWIM3, ALDOA, CCDC88B,
ANKDD1B, HCFC2, HAUS5, MATN3, CFAP91, AP1G2, ATG4D, TMEM198, SYT11, SMOC1, VSTM2A, ASMT, C3orf18, MMP26, FARP2, RPS2, LAMTOR5, SRGAP1, LRRC45, MOGS, TICRR, ZNG1C, C19orf18, PRX, BCAR3,
ZNF622, PRPF31, TTK, TUFM, TRIM35, PCGF1, RPS27L, UBE2S, SENP7, HID1, SEC22A, TLCD3A, ABCD3, PRRG1, SSU72, H3-3B, KLRD1, GIPC2, SERF2, RPL14, ZNF707, FAAP24, WBP1L, ADARB2, WASHC1,
BTF3, TXNL4B, ZNF189, PRICKLE1, EPHX2, SRD5A3, IQCB1, ZNF200, RPL6, PGBD1, SMAD1, RPL7A, TMEM120B, RCC1L, PLEKHG2, NFKBIL1, SLC9A1, PAFAH1B3, PDZRN3, MBLAC2, HNRNPA1, NOL10, KCNMB4, SLC39A3, TMEM106C,
ZNF677, UPF3A, ACER3, CCDC3, RPL19, ZNF83, CRISPLD1, POLG, ELOVL6, DPPA4, RPS17, MEX3B
